# PTEN_KD_GDS2958_100_human_HCC827 - NON-SMALL CELL LUNG carcinoma cell line

Organism: Homo sapiens
Source: Harmonizome dataset GEO Signatures of Differentially Expressed Genes for Gene Perturbations
Set type: gene perturbation
Association: gene-gene associations by differential expression of gene A following perturbation of gene B
Measurement: gene expression by microarray

Increased expression (217):
TMEM161A, AP1G1, SNAI1, SORCS3, ST13, ZNF214, SHISAL2A, MUSTN1, LOC171391, ITPR2, CLRN1-AS1, MMADHC, NAIP, NDUFAB1, FLJ13773, SLC41A3, ZNF704, TPTE2P1, TSPYL2, FCGR1A, LOC102724094, GRK4, ZWINT, ZNF624, SF3A3,
HSD17B7, LINC00092, SLC30A10, DEFB127, PRORSD1P, LRPAP1, NUP133, LOC101928167, AP2A2, LINC00400, DIRC1, LEO1, MYPN, AIF1, TMEM239, KLRC4, CDS2, CHRNA9, MAGEA3, WHRN, SEMA3E, OGFOD2, ASB8, NEUROG1, MTPAP,
POLE3, HOXB2, TREML5P, FMOD, VWA3A, LETM1, TRIML2, MS4A5, ZNF613, MRPL4, COX4I1, RPL31, ARF4, SCARF1, PDSS1, CD70, PTPN4, ESRP2, XKR8, LINC00645, RAMP2, PLCZ1, ZNF281, GADD45G, PAN3-AS1,
TMA7, CLSPN, RETSAT, SPATA31F1, HSF2BP, FCGR2C, NHLRC2, ZP4, FLJ39080, PI4KB, TBC1D21, ETFA, MAN2B1, RAD50, UNC5D, MBLAC2, RPL22L1, TTC19, LOC79160, GRIK1-AS2, AGBL5, LUC7L3, SLC25A35, KIF14, TNFRSF10A,
BEX5, ZFYVE21, LINC01393, SEPHS1, UCKL1, LOC100130744, TMEM9B, KYAT1, POC5, COL28A1, DUSP13B, QRSL1, COQ8B, ZNF563, LRRC56, RBM12, CD101, IFNE, HTRA4, PAFAH2, PTGR3, LOC101929570, SLC49A3, KCNJ3, NSUN2,
CRKL, LRRC74BNL, EPB41L3, MIR622, DOCK7, COQ3, CBX8, DNAJC19, FYRD1, ZBED5-AS1, RAD17, BMP10, TTTY5, CASC3, CNFN, ZNF876P, CYB5R2, SLIT2-IT1, LOC653602, MEG3, MAGEB6, CSPP1, LOC100506538, VSTM1, SLC16A9,
CSNK1E, SLFNL1, A2M-AS1, NPTX2, GPKOW, LOC286121, NCAPD3, RAB38, L3HYPDH, NUP210, JAG2, CBLN3, MAGI2-IT1, CAMLG, FADS3, IDE, LINC00544, PHF21B, ZNF354B, CPN2, LOC100506530, TCF7L1, CDIP1, NPEPPS, CCDC102B,
LOC101928893, UPF1, TMEM255B, ITLN1, BSDC1, MYO1A, DACT3, DEFA5, ZNF417, IL33, LOC101927657, MAPK1IP1L, LINC00452, AKAP4, UBL7, FAM217B, TRPS1, RILPL2, ANAPC2, SAP130, ZUP1, LOC100286925, CYP11A1, MARCKS, PPIF,
H2BW2, WTAP, FOXD4, ZBTB7B, TRIM58, ULBP3, ATXN2L, HTATSF1P2, FAS-AS1, ACAT2, MT3, LINC00917, H4C13, SPTLC2, DISP1, ASB3, PLPPR4

Decreased expression (261):
ABCA6, ACOX3, ACSBG2, ADAMTS16-DT, ADH7, ADRM1, AGA, ALDH3A1, ANO8, ARHGEF39, ATXN3L, AUH, BTNL9, CABP2, CADM2-AS1, CALHM4, CAPN10-DT, CAPRIN2, CCDC86, CCN3, CD3D, CDC42EP5, CDK20, CDKN1C, CEP44,
CIMIP4, CLEC14A, CNPY1, CNTN3, COPB2, COXFA4L2, CPB2, CREB3, CSPG4P5, CTAGE11P, CTH, CTSA, CYP4F30P, CYRIA, DCAF12L2, DCUN1D4, DDC-AS1, DDI1, DDX20, DEFB129, DEGS2, DERA, DGKI, DIO1, DKK4,
DLL4, DMP1, DNAJC5G, DTHD1, DUOX2, DUX1, ECI2, EIF2AK1, ELANE, ELAVL1, ELK1, ELP2, EMG1, EMX2, ENPP6, ERVMER61-1, ETV2, FBXO33, FGF13, FGF21, FGR, FHIP1B, FLAD1, FLJ33544, FMR1NB,
FTL, FXYD6, GABRB1, GAFA3, GCGR, GHITM, GLP2R, GPR84, GPRC6A, GRK1, GRK7, GSC2, HAGH, HEXD, HFM1, HR, HS2ST1, HSH2D, HTR1A, HYAL6P, IFNA16, IFNA2, IGHV1-69, IGLV6-57, IMPACT,
ING3, IP6K2, IQCF4P, KCNIP1, KDM5D, KIFC3, KRT35, KRT40, KRTAP3-2, LINC00163, LINC00290, LINC00305, LINC00463, LINC00536, LINC00635, LINC00880, LINC01012, LINC01220, LINC01234, LINC01300, LINC01305, LOC100129029, LOC100129175, LOC100130331, LOC100131763,
LOC100287896, LOC100505666, LOC100505685, LOC100505942, LOC100506406, LOC100506851, LOC101926996, LOC101927124, LOC101927196, LOC101927523, LOC101927636, LOC101928304, LOC101928324, LOC101928989, LOC101928995, LOC101929210, LOC284263, LOC286189, LOC339862, LOC388882, LOC400620, LOC400768, LOC439933, LOC441454, LOC642776,
LONP2, LRRC74B, LYRM4, MAGEB4, MAPK9, MAPRE1, MCRIP1, MGC2889, MIOX, MIR924HG, MORC1, MRPL14, MS4A14, MXRA7, MYEOV, NANOG, NCAN, NDUFV3, NECAB1, NGRN, NKAPL, NLRP2, NOL3, NOVA2, NR3C2,
NTRK1, NUCB1, NUCLEOLIN, NYAP1, OBP2B, OR2F2, ORC4, PARP4, PEX13, PICSAR, PLA2G4D, PLAAT1, PLEKHF2, PLXND1, POLR1F, POLR2D, PON3, PP2D1, PPP1R8, PPP1R9B, PRH1, PRO2958, PSMA7, PTENP1, PTP4A1,
PXDNL, RAPGEF4, RBMXL1, RECQL4, RGP1, RGPD4-DT, RHCG, RPH3AL, RPL10L, SACK1D, SCGB1A1, SCML1, SEC24A, SEMG1, SERP1, SFMBT1, SIGLECL1, SLBP, SLC14A2-AS1, SLC26A4-AS1, SLC4A10, SMARCD1, SMIM21, SMNP, SNTN,
SOX2, STAT1, STYK1, TAS2R10, TCERG1L, TKTL2, TMEM154, TMEM87B, TOP1P2, TOR1AIP2, TRAF4, TRAM1, TRIM27, TRPC5OS, TSHB, TSPOAP1, TTC5, TTC9B, UBAP2, UMODL1, UROC1, UXS1, VARS1, VCF2, VPREB1,
WDR59, WDR5B, XIRP2, ZCCHC7, ZDHHC15, ZMYND19, ZNF212, ZNF415, ZNF423, ZNF608, ZNF852

Study: GDS2958
Link: http://www.ncbi.nlm.nih.gov/geo/query/acc.cgi?acc=GDS2958
